# DE-60-SD92_1uM

Organism: Homo sapiens
Source: Harmonizome dataset NIBR DRUG-seq U2OS MoA Box Gene Expression Profiles
Set type: drug perturbation
Association: gene-drug perturbation associations by differential expression of gene following drug perturbation
Measurement: gene expression by RNA-seq

Dose=1uM, Lamotrigine (Novartis, 3878)

Increased expression (4):
- BEX2 (brain expressed X-linked 2)
- UQCRQ (ubiquinol-cytochrome c reductase complex III subunit VII)
- XAGE1A (X antigen family member 1A)
- RPS13 (ribosomal protein S13)

Decreased expression (4):
- LRRC37B (leucine rich repeat containing 37B)
- PACS2 (phosphofurin acidic cluster sorting protein 2)
- MYD88 (MYD88 innate immune signal transduction adaptor)
- GDPD5 (glycerophosphodiester phosphodiesterase domain containing 5)

Link: https://pubchem.ncbi.nlm.nih.gov/compound/3878
